CPC015 MCF7 6H-bromocriptine mesylate-10.0
Homo sapiens, Enrichr library LINCS L1000 Chem Pert

Set type: genes differentially expressed after treatment with a drug or compound
Resource: https://clue.io/

Up-regulated or higher (7):
ASGR2, BLNK, BLOC1S1, DYNLL1, ERAP1, GRTP1, STX1A

Down-regulated or lower (13):
- CXCR5 (C-X-C motif chemokine receptor 5)
- PRDM5 (PR/SET domain 5)
- COPS7B (COP9 signalosome subunit 7B)
- SHTN1 (shootin 1)
- CTTN (cortactin)
- PLPP1 (phospholipid phosphatase 1)
- DTNA (dystrobrevin alpha)
- PLEKHH3 (pleckstrin homology, MyTH4 and FERM domain containing H3)
- COQ7 (coenzyme Q7, hydroxylase)
- KAT8 (lysine acetyltransferase 8)
- HAVCR1 (hepatitis A virus cellular receptor 1)
- ALOX5AP (arachidonate 5-lipoxygenase activating protein)
- ATOSB (atos homolog B)
